Gene set: BRD-K04389336_-666_MCF7_6.0_h_10.0_um
Species: Homo sapiens
Database: Harmonizome dataset LINCS L1000 CMAP Signatures of Differentially Expressed Genes for Small Molecules
Set type: small molecule perturbation
Association: gene-small molecule associations by differential expression of gene following small molecule perturbation
Measurement: gene expression by L1000 assay

Increased expression (29):
ASPN, BGN, C3, CALD1, CLEC5A, COL11A1, CP, CRABP1, FARP1, FN1, FOLR1, HLA-DPA1, HSPA6, LIMCH1, LTF, MAFB, MTUS1, PLEKHM1, PTPRO, RCAN2, RFTN1, RGCC, RRP8, S100A8, SHB,
SPON1, TCF7L2, TMT1A, TNFRSF21

Decreased expression (12):
- GSTM3 (glutathione S-transferase mu 3)
- FABP5 (fatty acid binding protein 5)
- TFF1 (trefoil factor 1)
- RHOBTB3 (Rho related BTB domain containing 3)
- DENND2D (DENN domain containing 2D)
- SPOP (speckle type BTB/POZ protein)
- PLAC8 (placenta associated 8)
- 1060P11.3
- HSPB8 (heat shock protein family B (small) member 8)
- MAP4K4 (mitogen-activated protein kinase kinase kinase kinase 4)
- GALNT12 (polypeptide N-acetylgalactosaminyltransferase 12)
- S100A10 (S100 calcium binding protein A10)
